# Ethinylestradiol-1480 mg/kg in Corn Oil-Rat-Liver-5d

Organism: Rattus norvegicus
Source: Enrichr library DrugMatrix
Set type: genes differentially expressed in rat or human cells and tissues after a compound
Resource: https://ntp.niehs.nih.gov/drugmatrix/

Up-regulated or higher (277):
Rps11, Rbm25l1, Osbpl9, Mbl1, Gstp1, Papss1, Rpl32, Serp1, Hmox1, Slpi, Mtus1, Cltc, Ssr2, Hspe1, Akr1c14, Mrpl17, Scn4a, Spon2, Lypla2, Cbs, Rai14, Abtb2, Tmed2, UGT1A6, Ctsd,
Isyna1, Mrps5, Smad5, Rps6, Rpl6, Serpina3n, Cyp3a23-3a1, Rpsa, Hmga2, Tacr1, Creg1, Rnf10, Reep6, Timm23, Inmt, Cmpk1, Fth1, S100g, Cd14, Adra1b, Irak1, Lage3, P2rx2, Tln2, Kdelr2,
Arf4, Tmed10, Pld2, Uqcrh, Insig2, Shmt2, Rheb, Acsl4, Rps10, Slc7a7, Aox1, Rps20, Alpk3, Cited4, Dusp11, Ugp2, Dapk1, Pfkfb1, Tmem50b, Arl1, Cdo1, Alb, Sult2a1, LOC679725, Ptgr1,
Ibsp, Tbca, Pabir1, Mgst1, Leng9, Havcr1, Gsr, Alas1, Asic3, Nptxr, Myo9a, Lmcd1, Ephx1, Myd88, Ncl-ps1, Ghdc, Sars1, Ncln, Tarbp2, As3mt, Nudt4, Jagn1, Ilk, Gstm1, Gsta3, Slc48a1,
Apoa1, S100a16, Acad8, Tcp1, Rpl23, Mgat3, Rack1, Rab24, C9h2orf69, Arl6ip5, Rps8, Prkar2a, Kcna2, Rexo2, Capn9, Gabarap, Pck1, Psma6, Popdc2, Cr1l, RGD1561181, Pgap6, Chordc1, Vps25, Gdi2,
Adh1c, Rab11a, Uso1, Vdac2, Ugt2b15, Nr0b2, Btf3, Ppp4r3a, Swi5, C5h1orf210, Eif4a1, Nqo1, Gmppa, Pip5k1c, Tpsb2, Mphosph8, Ccng1, Anapc2, Sstr2, Trnt1, Sec31a, Psmb7, Itpa, Katnbl1, Sec23b,
Tmem205, Mal2, Vps51, Eif2s2, Cnn3, Pgam1, Ctsl, Gsta2, Armc10, Slk, Ppp2r1b, Hmgn3, Ranbp1, Lamp1, Rrp7a, Gpha2, Atp5mc3, Prpsap2, Cyp3a9, Srm, Fam98a, Ak3, Ciapin1, Ran, Wdr12,
Hprt1, Pnpla2, Spcs3, Ptpn7, Tmed7, Ppm1f, Hspa8, Ppa1, Ccr5, Prdx4, Cyb5a, Sult1b1, Rps19, Ssr3, Rab5if, Tfrc, Akap4, Tprg1l, Faap24, Anxa5, Capn15, Selenof, Ftcd, Akr1b15, Gstt3,
Rps3a, Txn1, Ugdh, Serpini2, S100b, Banf1, Nomo1, Agt, Tnfrsf11b, Mrnip, Fkbp11, Slc7a12, Ttc13, Orm1, Mat2b, Manba, Anp32e, RGD1564906, Cidea, Akr7a3, Glod5, Xirp1, Dusp2, Hnrnpk, Pdia3,
Slc5a1, Sert1, Adora3, Tsku, Gemin6, Tmem50a, Tgm2, Serpina10, Mrps12, Srxn1, Usp2, Tmt1a, Tgoln2, Ubqln1, P4hb, Clu, Bpnt1, Vdac3, Perp, Adtrp, Rps17, Naxd, Cyp2c6, Abcc2, Hrk,
Cyp2c22, Nme2, Hspb8, Slc40a1, Sec11c, Rps5, Tnf, Nedd8, Tceal9, Pkd2, Atp5pb, Icam1, Mbd3, Tnfrsf9, Copa, Aanat, Kmt2b, Prdx1, Manf, Abcc3, C1qbp, Tmed9, Immt, Cdc45, Bzw1,
Fem1b

Down-regulated or lower (323):
Abca8a, Abcb11, Abcc6, Abi1, Acaa1b, Acaa2, Acadl, Acadm, Acadvl, Acat1, Acly, Acp2, Acsl1, Acss2, Adipor2, Ahcy, Aif1, Alad, Alas2, Alcam, Aldh3a2, Aldh6a1, Amacr, Anapc11, Ang,
Apcs, Apoa2, Apoa5, Apoc1, Apoe, Asgr1, Atf3, Atp1b1, Atp5f1c, Atp5f1d, Atp5mc1, Atp5mc2, Avpr1a, Azgp1, Baat, C13h1orf115, C1qa, C1qb, C1qc, C1s, C2, C3, C4bpa, C4bpb, C9,
Ca3, Carhsp1, Ccl6, Cd302, Cd74, Cdh1, Cela1, Cfi, Cideb, Clpx, Cmbl, Col18a1, Comt, Cops9, Cox5a, Cp, Cpa1, Cpb2, Crem, Crot, Csad, Csrp1, Ctdsp1, Cth, Cxcl12,
Cxxc5, Cyp17a1, Cyp1a2, Cyp2a2, Cyp2c11, Cyp2e1, Cyp3a18, Cyp4f6, Cyp51, Cyp7a1, Dcxr, Ddc, Decr1, Depp1, Dgat2, Dhtkd1, Dlc1, Dnajc3, Dnase1l3, Dpyd, Dpys, Ebp, Ece1, Echdc1, Echdc2,
Eci3, Eef1b2, Eef2, Ehhadh, Ephx2, Etfb, Ethe1, F10, Fabp1, Fabp7, Fads1, Fads2, Fasn, Fbp1, Fcna, Fdft1, Fetub, Fgb, Fmo1, Fmo3, G0s2, G6pc1, Gamt, Gbe1, Gc,
Gck, Gckr, Gjb1, Gk, Gls2, Glul, Gnmt, Grhpr, Gucy1b2, Gusb, H1f0, Hacd2, Hacl1, Hadh, Hadhb, Hao2, Hmgn1, Hp, Hrg, Hsd17b2, HSD3B, Hspa5, Htra1, Idi1, Igfbp3,
Il33, Isca2, Itih4, Ivd, Kank1, Khk, Pnp, Kmo, Kynu, Lamp2, Lcat, Ldha, Ldhal1, Lhpp, Lipc, LOC100125365, LOC100910973, LOC120101643, LOC498277, Lrp1, Lypla1, Macrod1, Map2k5, Mcee, Mdh2,
Mgat4b, Mif, Mlycd, Mpc1, Mpnd, Mrpl15, Mrpl16, Msmo1, Msrb1, Mtarc1, Mtarc2, Mvd, Napa, Ndufa3, Ndufa5, Ndufaf8, Ndufb10, Ndufb8, Ndufs7, Nfe2l2, Ninj1, Nipsnap3a, Nit2, Nme3, Npc2,
Nr1h3, Nr1h4, Nr1i2, Nrep, Nsdhl, Nt5e, Oaf, Oas1k, Osgin1, Pah, Papss2, Pccb, Pdia5, Pebp1, Pemt, Pgk1, Pgrmc1, Pgrmc2, Phb2, Pigr, Plaat3, Plac8, Plbd2, Plg, Plpp3,
Pmvk, Pnrc1, Pon1, Ppdpf, Ppp1r3c, Prg2, Prkd3, Prodh1, Prodh2, Prph, Psmb10, Psmb9, Psme1, Psme2, Psmg1, Pts, Pttg1ip, Puf60, Pxmp2, Rarres2, Rbbp7, Rbp1, Rcl1, Rdh11, Reln,
Retsat, RGD1565157, RGD1565889, Rida, Rnase4, Rpl10, Rpl12, Rps15, RT1-Da, S100a9, Sc5d, Scarb1, Scp2, Sdc2, Sdhb, Sdhd, Selenop, Serpina11, Serpina3c, Serpina3m, Serpind1, Serping1, Sigmar1, Slc10a1, Slc16a1,
Slc19a2, Slc22a1, Slc22a7, Slc25a20, Slc25a25, Slc27a2, Slc38a3, Slc66a2, Slc6a13, Slco1a1, Slco2b1, Smpd1, Snrnp25, Sod1, Sparc, Spp2, Srd5a1, Stac3, Stat2, Stat3, Stmn1, Stmp1, Suclg1, Sult1a1, SULT1C1,
Sult1e1, Sumo3, Tars1, Tm4sf4, Tmem14c, Tmem256, Tmem53, Tsc22d1, Tsen34, Tspan31, Tst, Txnip, Tyrobp, Uba2, Ube2l6, Upb1, Vkorc1, Vtn, Wbp1l, Wfdc2, Xpo7, Yipf1, Zfp36l1
